LJP009 HA1E 24H-PF-3758309-10
Homo sapiens, Enrichr library LINCS L1000 Chem Pert

Set type: genes differentially expressed after treatment with a drug or compound
Resource: https://clue.io/

Up-regulated or higher (78):
- ADH1B (alcohol dehydrogenase 1B (class I), beta polypeptide)
- ADIRF (adipogenesis regulatory factor)
- AFG2B (AAA ATPase AFG2B)
- AKR1C3 (aldo-keto reductase family 1 member C3)
- AMFR (autocrine motility factor receptor)
- ANOS1 (anosmin 1)
- ANXA1 (annexin A1)
- APOLD1 (apolipoprotein L domain containing 1)
- AQP1 (aquaporin 1 (Colton blood group))
- BCHE (butyrylcholinesterase)
- C1R (complement C1r)
- CCL2 (C-C motif chemokine ligand 2)
- CES1 (carboxylesterase 1)
- CFI (complement factor I)
- CREG1 (cellular repressor of E1A stimulated genes 1)
- CRELD2 (CRELD disulfide isomerase 2)
- CRIP2 (cysteine rich protein 2)
- CST3 (cystatin C)
- CTSO (cathepsin O)
- DNPH1 (2'-deoxynucleoside 5'-phosphate N-hydrolase 1)
- EMP1 (epithelial membrane protein 1)
- ETV1 (ETS variant transcription factor 1)
- ETV5 (ETS variant transcription factor 5)
- FKBP5 (FKBP prolyl isomerase 5)
- FMO3 (flavin containing dimethylaniline monoxygenase 3)
- FRY (FRY microtubule binding protein)
- GAS7 (growth arrest specific 7)
- GATM (glycine amidinotransferase)
- GC (GC vitamin D binding protein)
- GCLC (glutamate-cysteine ligase catalytic subunit)
- GHR (growth hormone receptor)
- GLUL (glutamate-ammonia ligase)
- GPM6B (glycoprotein M6B)
- H2BC12 (H2B clustered histone 12)
- IFI30 (IFI30 lysosomal thiol reductase)
- IKZF1 (IKAROS family zinc finger 1)
- IL2RG (interleukin 2 receptor subunit gamma)
- IL6R (interleukin 6 receptor)
- IRS2 (insulin receptor substrate 2)
- KCNJ16 (potassium inwardly rectifying channel subfamily J member 16)
- KLF9 (KLF transcription factor 9)
- MAFB (MAF bZIP transcription factor B)
- MCTP1 (multiple C2 and transmembrane domain containing 1)
- METRN (meteorin, glial cell differentiation regulator)
- MSX1 (msh homeobox 1)
- MXI1 (MAX interactor 1, dimerization protein)
- MXRA5 (matrix remodeling associated 5)
- NEBL (nebulette)
- NR4A2 (nuclear receptor subfamily 4 group A member 2)
- NRCAM (neuronal cell adhesion molecule)
- NTS (neurotensin)
- OLFM1 (olfactomedin 1)
- PDK4 (pyruvate dehydrogenase kinase 4)
- PIR (pirin)
- POSTN (periostin)
- RHOV (ras homolog family member V)
- SERPINA1 (serpin family A member 1)
- SF1 (splicing factor 1)
- SIK1 (salt inducible kinase 1)
- SIK3 (SIK family kinase 3)
- SLC1A3 (solute carrier family 1 member 3)
- SORD (sorbitol dehydrogenase)
- SPEN (spen family transcriptional repressor)
- STC1 (stanniocalcin 1)
- STEAP1 (STEAP family member 1)
- STK38L (serine/threonine kinase 38 like)
- SYBU (syntabulin)
- TNNT1 (troponin T1, slow skeletal type)
- TRH (thyrotropin releasing hormone)
- TSPAN7 (tetraspanin 7)
- TXNL4B (thioredoxin like 4B)
- TYROBP (transmembrane immune signaling adaptor TYROBP)
- USP6NL (USP6 N-terminal like)
- VDAC1 (voltage dependent anion channel 1)
- XAF1 (XIAP associated factor 1)
- XYLT1 (xylosyltransferase 1)
- ZBTB10 (zinc finger and BTB domain containing 10)
- ZNF331 (zinc finger protein 331)

Down-regulated or lower (90):
- TUBB3 (tubulin beta 3 class III)
- CIT (citron rho-interacting serine/threonine kinase)
- PGAM1 (phosphoglycerate mutase 1)
- LITAF (lipopolysaccharide induced TNF factor)
- CCNC (cyclin C)
- CYB5R2 (cytochrome b5 reductase 2)
- PSMG1 (proteasome assembly chaperone 1)
- SACM1L (SAC1 like phosphatidylinositide phosphatase)
- HSPA8 (heat shock protein family A (Hsp70) member 8)
- RBPJ (recombination signal binding protein for immunoglobulin kappa J region)
- CCNA2 (cyclin A2)
- DCK (deoxycytidine kinase)
- SDC1 (syndecan 1)
- CALR (calreticulin)
- SPCS3 (signal peptidase complex subunit 3)
- CAPZA1 (capping actin protein of muscle Z-line subunit alpha 1)
- SNRPB (small nuclear ribonucleoprotein polypeptides B and B1)
- PCNA (proliferating cell nuclear antigen)
- DNAJB6 (DnaJ heat shock protein family (Hsp40) member B6)
- H2AZ1 (H2A.Z variant histone 1)
- FOSL1 (FOS like 1, AP-1 transcription factor subunit)
- S100A7 (S100 calcium binding protein A7)
- CD164 (CD164 molecule)
- MCM6 (minichromosome maintenance complex component 6)
- AMIGO2 (adhesion molecule with Ig like domain 2)
- PLOD2 (procollagen-lysine,2-oxoglutarate 5-dioxygenase 2)
- BIN1 (bridging integrator 1)
- OPHN1 (oligophrenin 1)
- CALML5 (calmodulin like 5)
- COCH (cochlin)
- SNRPB2 (small nuclear ribonucleoprotein polypeptide B2)
- INAVA (innate immunity activator)
- UCHL1 (ubiquitin C-terminal hydrolase L1)
- LTB (lymphotoxin beta)
- BASP1 (brain abundant membrane attached signal protein 1)
- UBE2I (ubiquitin conjugating enzyme E2 I)
- L1CAM (L1 cell adhesion molecule)
- TPM1 (tropomyosin 1)
- PFKP (phosphofructokinase, platelet)
- TXLNA (taxilin alpha)
- RNPS1 (RNA binding protein with serine rich domain 1)
- CLTC (clathrin heavy chain)
- TYMS (thymidylate synthetase)
- NASP (nuclear autoantigenic sperm protein)
- MAP1B (microtubule associated protein 1B)
- MAPKAPK2 (MAPK activated protein kinase 2)
- MMP10 (matrix metallopeptidase 10)
- FHL2 (four and a half LIM domains 2)
- FKBP1A (FKBP prolyl isomerase 1A)
- CKS1B (CDC28 protein kinase regulatory subunit 1B)
- IGFBP5 (insulin like growth factor binding protein 5)
- CD24 (CD24 molecule)
- DLK1 (delta like non-canonical Notch ligand 1)
- CA12 (carbonic anhydrase 12)
- SLC2A1 (solute carrier family 2 member 1)
- IGF1 (insulin like growth factor 1)
- FCMR (Fc mu receptor)
- DEGS1 (delta 4-desaturase, sphingolipid 1)
- NXN (nucleoredoxin)
- SLC16A3 (solute carrier family 16 member 3)
- MARCKS (myristoylated alanine rich protein kinase C substrate)
- CDC20 (cell division cycle 20)
- PFN2 (profilin 2)
- LTF (lactotransferrin)
- KIF2A (kinesin family member 2A)
- CEMIP (cell migration inducing hyaluronidase 1)
- RAN (RAN, member RAS oncogene family)
- PPP3CA (protein phosphatase 3 catalytic subunit alpha)
- FSTL1 (follistatin like 1)
- GLS (glutaminase)
- LPAR1 (lysophosphatidic acid receptor 1)
- HEATR1 (HEAT repeat containing 1)
- IVNS1ABP (influenza virus NS1A binding protein)
- CENPU (centromere protein U)
- CDC42EP3 (CDC42 effector protein 3)
- BNIP3L (BCL2 interacting protein 3 like)
- MLLT11 (MLLT11 transcription factor 7 cofactor)
- TNFAIP8 (TNF alpha induced protein 8)
- CCNB2 (cyclin B2)
- KRT14 (keratin 14)
- LAMB1 (laminin subunit beta 1)
- BNIP3 (BCL2 interacting protein 3)
- MSMB (microseminoprotein beta)
- OXA1L (OXA1L mitochondrial inner membrane insertase)
- GINS1 (GINS complex subunit 1)
- STAP1 (signal transducing adaptor family member 1)
- TMEM45A (transmembrane protein 45A)
- PSIP1 (PC4 and SRSF1 interacting protein 1)
- KRT10 (keratin 10)
- UBE2C (ubiquitin conjugating enzyme E2 C)
